Foxd3 KO mouse GSE58960 sample 1417
Mus musculus, Enrichr library Gene Perturbations from GEO

Study: GSE58960
Set type: genes differentially expressed after knockdown, knockout, mutation or overexpression of the named gene
Resource: http://www.ncbi.nlm.nih.gov/geo/

Up-regulated or higher (310):
1200015M12Rik, 3930401B19Rik, Acta2, Actb, Actg1, Adam9, AF067061, Akr1a1, Alyreffm10, Anapc10, Anxa1, Anxa2, Anxa3, Anxa5, Apoe, Arpc1b, Arpc2, Asah1, Atp5mc3, Atp6ap1, Atp6ap2, Atp6v0c, Atp6v0d1, Atp6v1c1, Atp6v1g1,
Avpi1, B2m, Basp1, BC094435, Bcap31, Bgn, Bst2, Btg1, Cald1, Calm1, Calm2, Capn2, Cav1, Ccl2, Ccl3, Ccl6, Ccl7, Ccl9, Ccn2, Ccnd1, Ccnd2, Cd14, Cd44, Cd81, Cdh11,
Cdipt, Cdkn1a, Cebpb, Ckap2, Ckb, Clic1, Cltc, Col1a2, Col5a2, Cox4i1, Cpe, Crabp1, Cst3, Cstb, Ctnnal1, Ctsb, Ctsd, Ctsl, Ctss, Ctsz, Cxcl1, Cxcl2, D7Ertd143e, Dcn, Ddx3x,
Ddx5, Degs1, Dppa2, Dusp4, Dynlt3, E430024C06RIK, Eef1b2, Egr1, Eif1ad6, Eif2s2, Eif3g, Eif5, Emp1, Ero1a, Esd, F2r, F3, Fabp5, Fat1, Fbln2, Fbxo15, Flrt2, Fn1, Fnta, Fos,
Fstl1, Fth1, Ftl1, Ftl2-ps, G3bp2, Gabarap, Gadd45a, Gba1, Gm12481, Gm3150, GM3601, Gm5643, Gm8225, Gng10, Gng11, Gnl3, Gns, Gpx1, Gpx8, Grn, Gsn, Gsto1, Gstp1, Gvin1, H2-D1,
H2-K1, H2-T22, H2ac23, H2bc4, Hexa, Hmga2, Hmgn5, Hnrnph1, Hsp90aa1, Hspb1, Htra1, Ier3, Ifi202b, Ifi27, Ifi35, Ifit1, Ifit3, Ifitm3, Ifrd1, Igfbp7, Il1b, Il6, Inhba, Irgm1, Isg15,
Itm2b, Itm2c, Itpripl2, Klf2, Lamp1, Lamp2, Laptm4a, Laptm4b, Lefty1, Lgals1, Lgals3, LHFP, Lilrb4a, LOC100044627, Lox, Lrpap1, Lsm7, Ly6a, Lyz1, Lyz2, Mat2a, Mir17hg, Mmp13, Mmp3, Mpeg1,
Mreg, Msn, Psap, Mtpn, Myadm, Myh9, Mylpf, Noct, Nop56, Nop58, Npc2, Nptn, Nudt4, Oaf, Oas1a, Id3, P4hb, Parp12, Parp9, Pgrmc1, Phlda1, Phldb2, Picalm, Pin1, Plin2,
Pls3, Postn, Prdx5, Prnp, Prr13, Prss23, Psmc2, Psmc3, Psmc4, Psmc5, Psmd6, Psme2, Ptgr1, Ptgs2, Ptp4a2, Rab18, Rars1, Rbm34, Rhoq, Rnase4, Rnaset2b, Rnf149, Rpl13, Rpl17-ps10, Rpl17-ps9,
Rpl23, Rpl32, Rpl35, Rpl7a, Rpl9, Rplp0, Rplp1, Rplp2, Rpn1, Rps18-ps6, Rps2, Rps24, Rps3a1, Rps4x, Rps5, Rtn4, Rtp4, S100a10, S100a11, S100a13, S100a4, S100a6, Saa3, Sap18b, Saraf,
Sat1, Sdc4, Sdcbp, Sec16a, Selenos, Serinc1, Serpinb2, Serpinb6a, Serpine1, Serpine2, Spp1, Shisa5, Sin3b, Slc25a4, Snhg1, Snx3, Snx5, Sparc, Sptan1, Sqstm1, Srgn, Srsf5, Taf13, Tagln, Tax1bp3,
Tbrg1, Tead1, Tex10, Tfap2c, Tfpi2, Thbs1, Timp1, Timp2, Tmed2, Tmem131, Tmsb4x, Tnc, Tpm4, Tpp1, Trim25, Trir, Tuba1b, Tusc3, Txndc9, Ubb-ps, Ubc, Ubxn1, Usp17la, Usp18, Vgll3,
Vim, Vmp1, Vps26a, Washc5, Wfdc17, Wsb1, Wtap, Xaf1, Ywhag, Zscan4a

Down-regulated or lower (290):
1700097N02Rik, 2810025M15Rik, Actr2, Adh5, Ahcy, Akap12, Akr1b1, Aldoa, Anp32a, Anp32e, Arln, Asns, Atp5f1a, Atp5f1b, Atp5pb, Atp5pf, Atp5po, Banf1, BB182297, Bccip, Bex1, Bex4, Birc5, Bnip3, Btf3,
Bzw2, Cacybp, Calca, Ccnb2, Cct6a, Cdc20, Cdca8, Cdh1, Cdk1, Chchd1, Chchd10, Chchd2, Cks1b, Cldn7, Clk1, Clns1a, Cnbp, Cox5a, Cox6c, Cox7a2, Coxfa4, Cripto, Cse1l, Csrp2, Cyc1,
Cyrib, Ddit4, Dek, Dhx15, Dnmt3b, Dpy30, Dstn, Dusp6, Dusp9, Dut, Dynlt1a, Ect2, Eef1e1, Eif1ax, Eif4a1, Eif4a2, Eif4b, Eno1b, Epcam, Eras, Erdr1x, Espl1, Ezh2, Fam162a, Fem1b,
Fgf4, Fh1, Fkbp3, G2e3, Gab1, Gabpa, Gapdh, Gdi2, Gemin6, Glo1, Glod4, Gm10293, Gm11847, Gm14419, Gm19579, Gm2710, Gm2897, Gm3373, Gm8203, Gm9790, Gmnn, Gpi1, Gsta4, Gtf2e2, H2ax,
H2az1, H3c2, H4c3, Hadh, Hax1, Higd2a, Hikeshi, Hint1, Hk2, Hmgb1, Hmgcs1, Hnrnpa0, Hnrnpa3, Hnrnph2, Hnrnph3, Hnrnpll, Hpf1, Hprt1, Hsp90ab1, Hspd1, Iars1, Idi1, Imp3, Igfbp2, Il2,
Ing2, Insig1, Iqschfp, Ivns1abp, Kdm1a, Klf10, Klf4, Klhl13, Krt18, Krt8, L1td1, Lbr, Ldha, Ldhb, Lmnb1, LOC100504949, Lsm4, Lsm5, Lyar, Mad2l1, Mcl1, Mcm4, Mcm6, Mcm7, Med30,
Mettl5, Mettl9, Mix23, Mki67, Mkrn1, Morc1, Mrfap1, Mrpl18, Mrpl24, Mrps16, Msh2, Msmo1, Mthfd1, Mthfd1l, Mtm1, Mtres1, Mymx, Naf1, Ndufa13, Ndufa6, Ndufa7, Ndufb11, Ndufb4c, Ndufs6, Ndufv2,
Nedd4, Neurod1, Nipsnap1, Noazfp, Nono, Nop10, Nsun2, Nudcd2, Ooep, Paics, Pald1, Park7, Parp1, Pclaf, Pcnp, Pdk1, Pebp1, Pfdn4, Pgam1, Pgk1, Phc1, Phf10, Phlda2, Pim3, Pkm,
Pkp2, Pnp, Pold2, Polr2k, Pou5f1, Ppa1, Prps1, Psat1, Psip1, Psph, Ptges3, Lars1, Qdpr, Rab9, Rbmxl1, Rbpms2, Rfc4, Rnf145, Rpl15, Rpl36al, Rps27l, Rps6-ps2, Rps6ka6, Rtraf, Samm50,
Sap30, Sarnp, Sdhb, Tdh, Serbp1, Set, Sf3b1, Sfxn1, Sinhcaf, Skil, Slc25a5, Slc2a1, Snhg6, Snhg8, Snord47, Snrnp40, Snrpa1, Snrpd1, Snrpd2, Snrpe, Snrpf, Socs3, Sox2, Sp3, Spint2,
Stmn1, Stmn2, Suclg2, Sumo1, Sumo2, Syce2, Taf9-ps, Tardbp, Tbca, Tcea3, Tcf15, Tcfl5, Tcp1, Tdg, Tet1, Tma7, Tmem230, Tomm5, Top1, Tpi1, Tubb2b, Tvp23b, Txnip, Uba2, Ube2t,
Uchl3, Upp1, Uqcr11, Uqcrc2, Uqcrfs1, Usp28, Vbp1, Vdac1, Vdac3, Xrcc5, Ybx3, Ywhae, Zfp960, Zfp982, Zranb2
